RP11-38L15.3-ASO_G0231187_02-DEGs (part 1 of 3)
Homo sapiens, Enrichr library FANTOM6 lncRNA KD DEGs

Set type: genes differentially expressed after knockdown, knockout, mutation or overexpression of the named gene
Resource: https://fantom.gsc.riken.jp/6/

Up-regulated or higher (2349):
FBRS, NAIF1, TMEM68, C1orf50, RLIG1, HSPA4L, ACOX1, CD109-AS1, ZFC3H1, LCA5, NPC1, OTUD5, ZNF266, CEP135, SLU7, PUS3, USB1, DCAF8-DT, HIF1A-AS3, SPRED3, NIT1, ZNF154, FBXO3, DPH2, KDM7A,
LINC02482, FAABTP, C19orf73, ZNF567, SPEN-AS1, MOV10L1, SCOC, PIPOX, PRR3, CNOT8, RUNDC3A, TGDS, C21orf91, SAXO2, MIEF1, SIRAL1, ZNF518B, ESS2, ARRDC2, PLEKHA1, DHX40, HOXC4, LRRC74BNL, LIN37, ANKRD42,
TM7SF2, ZNF582, FEM1A, BRPF1, IFNGR1, RNU4-1, DECR2, SLC6A8, BSCL2, IGHMBP2, KCNQ1OT1, UQCRHL, CCDC186, DCAF12, TXNL4B, UGDH-AS1, WWC2-AS2, PARD6A, UBE2B, ADPRHL1, CDC37L1-DT, TFAM, TRIM66, PCYOX1L, MEIG1,
LOC100128966, MKLN1-AS, TOB1-AS1, SIRT6, CBLL1-AS1, NRSN2-AS1, ZC2HC1C, MAP1LC3B, GNPDA1, MAFF, SERPINB2, PAXIP1-DT, TOR1A, ZNF317, ATP1B1, THSD1, C5orf24, IER3, RRN3, TRIM23, TUT1, RNU5D-1, MDP1, SMC2-DT, NAV3,
EAPP, SLC25A4, CMAS, ZNF749, RGPD5, CRYM, RNU1-82P, DMGDH, MLLT11, GRIK5, HSD17B7P2, NIPSNAP3B, YBEY, FAM161B, SAMD10, RIOK3, MISP3, CPLANE2, ASAH2B, FBXO38, RNF41, UFC1, LNX2, LINC01816, SYNGAP1,
TMEM217, FAHD2B, SEMA6D, CTCF-DT, LINC03011, GPR155, FAM171B, TTC12, PCDHGC3, USP49, ZNF711, SLC45A3, PAF1, TRIAP1, PSAP, LOC100419928, ING3, ACTR6, VAMP2, ATF3, LOC644656, VPS33B, FAXDC2, UBN1, NR4A2,
LINC02709, DPP7, BHLHE40, MTNAP1, GMIP, NT5E, KDM8, ERN1, RIC1, AQP11, GNPDA2, TP53I13, UBE2Q1, C22orf23, EEF1AKMT3, EID2, KCTD11, HNRNPH2, KDM5D, HCG18, ACAA2, NEFH, CDC34, PNPLA8, HOXC-AS3,
GOLGA4-AS1, SLC46A3, EIF1AD, LINC01619, TLE1, ZNF436, RNU6-2, ALG11, IFRD1, ZNF397, NAMPT, ZNF687-AS1, DANCR, LOC105371348, F10, MYPOP, RRM2B, IP6K3, ZMYM5, GUF1, HSBP1L1, LINC01003, RERE, N4BP2L1, PARP16,
MYLK-AS2, ZNF524, USP46, SH3BGRL2, COASY, ARL6, MIA3, NCBP2, ZBED5-AS1, TNFRSF10D, TYW3, INKA2-AS1, ANKRD39, DZANK1, SERTAD2, ZNF709, PELI1, CPEB1, RNU5E-1, EML2-AS1, TYMSOS, ING1, TCEAL1, EPCAM-DT, ZNF79,
CLDND1, NKIRAS2, LOC344967, TM9SF2, TOB1, GALNT7-DT, ANKMY1, TYSND1, ABHD6, PPAT, HOXA7, TGFB3, DARS1-AS1, FAM24B, TULP2, GDI1, RNF146, SLC27A6, ZNF286B, MAPK11, JUNB, MED17, GRIPAP1, RND3, PMS2CL,
ARSG, PICART1, GON7, TRIM11, EXOC1, SAP30L, ZSWIM1, NAPEPLD, ZNF224, ODAD4, PRKAR2A-AS1, ACER2, C12orf76, WASHC2FP, ADAMTSL4, PRKAB2, SPRING1, SLC25A5-AS1, SYNGR2, TUBE1, TBC1D9, IRX1, ABCA3, ZNF480, ZBTB39,
EDEM1, DTX3, SYNPO, LIN7C, DDX31, ZCCHC18, LPCAT2, SLC67A2, EREG, ZNF830, TNK2, KLHL17, H2BC19P, ZKSCAN2, LPIN3, LOC124904154, ARVCF, SPIN3, PHKG2, HCP5, LINC01376, MIR4492, MED31, GET4, LOC105369187,
LINC00115, SNIP1, GRAMD1B, ZNF540, MTF1, BBC3, SSTR1, C11orf71, ATP6V0C, SLC7A7, NR2C1, CETN3, TUSC2, ZFYVE27, ROPN1L, ULBP2, CUZD1, PNP, ANKRD24, ZNF565, SESN1, MIR3190, GFOD2, ISG20, GTPBP4,
RGPD2, LOC124905013, KIAA1143, RELT, PNRC1, ZNF487, EPM2AIP1, IL11, SYPL1P2, MIR4422HG, PKIA, MDM2, PPM1H, HOXA11-AS, HERPUD2-AS1, SETD6, UNC119, CCDC122, RBM12B, DORIP1, C12orf60, SLC41A1, KTN1-AS1, DUBR, UXT-AS1,
NUAK1, PIP4P2, SMCR8, PPP2R2D, RILP, NCBP2AS2, OTULINL, C1orf74, DGKI, AIP, ZNF708, PER1, RAB9A, RWDD2A, ABHD17B, PEX16, ZNF780B, SYVN1, LHB, C3orf52, PRORSD1P, ZNF248, RSRP1, MGST2, BBLN,
DNAJC3-DT, LMNTD2, PLK3, ALS2CL, HSPA13, TMEM87B, TMEM219, LOC100996660, MAP4K2, VIRMA-DT, GCLC, DDI2, LYSET, BORCS7, TIGD1, MRNIP-DT, COQ8A, MIR137HG, PLD6, NOL3, ZNF267, RXYLT1, LINC01778, PDRG1, MAFG,
UFSP2, TRMT1, PPP3CA-DT, AVPI1, RNU7-1, LY6G5C, ARMC7, ATP6V1G2, RPS2P32, MIA2, RPRD1A, FOXL2NB, CPEB2, LTN1, SPTY2D1, FZD5, CACUL1, ERCC6L2-AS1, ZNF211, ZNF101, LRIF1, MRPL55, NAPRT, CCDC78, TMEM161B,
GPN3, SEMA3B, ZNF451, PKD1L2, FAM8A1, AMZ2P1, LIF, NUDT12, KATNB1, TRIM45, CFAP184, GPAM, CLUHP3, PPM1D, FAM86HP, ZFAS1, RABGGTB, TSPYL2, RPL13AP20, PPP1R26-AS1, ADGRF3, TBC1D14, NANOS3, UBE2D1, PCGF3,
MUTYH, DDX3Y, ZNF677, MEX3B, LOC100128398, PIGA, MRPL10, SERTAD1, C1D, IRGQ, CDC40, PLCXD2, RELL2, SRRM2-AS1, PLEKHB2, KPTN, YPEL3, LEKR1, TFEB, L3MBTL3, FAAP24, RORA-AS1, PGM2, S100P, FHIP1B,
YPEL5, ZNF230, ZDBF2, ARMCX4, LOC105373383, GEMIN7-AS1, HCG17, DNASE1L1, SURF2, SLC29A1, ABHD18, IPO9-AS1, GPATCH1, SNAPC4, EIF2AK3, STRAP, SLC35A1, DDX59, TRIM39-RPP21, ELAPOR1, DEDD2, ZSWIM4, MAB21L1, IL17RE, WRAP53,
PATZ1, MAPDA, LOC100506235, XDH, HMGN5, SACK1H, COPS8, LONRF3, CBR4, EGLN1, DUSP8, PDE3A, EMX2, GALC, HSD17B1-AS1, METRN, ZNF20, UQCC6, DPH1, HAGH, MUS81, SNORD104, CEP19, MCTS2, ASPN,
MANSC1, AASDH, NAF1, SOHLH2, MSL3, TRIM46, NDUFA1, ZNF808, RAPGEF3, ZNF766, POLB, ACP5, GAS5, SS18L1, IFT88, BKGD, WASH2P, CRY1, LINC00174, ZNF92, STOM, PMS2, PLCG1, CDAN1, CFAP20,
NBEAP2, WHAMM, ATAT1, SMPD2, BCL2L11, MBD1, TMEM9B, SDHAF1, CD99P1, MLKL, DALRD3, LOC105377623, POLR3GL, WHR1, BATF2, NLRP10, FBXL8, LINC01970, ICE1, ANKRD49, ZNF350, PLPPR2, ITPRIP, LIAT1, VMO1,
LOC100507156, EIF4A2, GCC2, MXD1, PPP1R26, HEATR3, DUSP3, SKIDA1, RAB3A, PTAR1, MIR378D2HG, RNU6ATAC, FAM50B, SLC16A4, MIF4GD, LOC101927476, HSD17B8, NFKBIE, SGK1, BEST1, BAG1, PPT2, PLD2, LIAS, DNAH6,
COPB2-DT, ZNF77, ILF3-DT, SOCS4, ZNF836, WDR35, GDF11, SNORA13, LINC00574, TMEM59, PPP1R13L, LGALS8, RPL23AP79, KIFC3, LINC00324, POLR2B, SLC31A2, NRAV, ZNF768, QSOX1, SPATA1, BBS10, GPR132, RBAK, ZNF394,
ZNF225-AS1, DYNLT2, RSPH9, LDB1, SMPDL3A, FDXR, RGL2, RNF40, SKIL, LOC730098, FBXO36, NDUFA5, ZNF597, KRABD5, FAM120AOS, GADD45A, RBBP5, QPCTL, LINC01123, PLAA, ATP6V0B, CTSK, LINC02288, MPV17L2, TMTC4,
CTDP1-DT, ZNF169, MCEE, SBNO1-AS1, COMTD1, ZRSR2, GSK3A, PRDM2, ZBED11, MTRF1L, ANKRD23, DUS4L, MNT, FAM3C, C16orf46, SNHG22, MOCS3, PCMTD2, THAP5, TSLIG2, PLEKHA8, FN3K, USPL1, TDRKH, DIPK2A,
C16orf95-DT, ISCU, ACVR2B, LYRM2, CIBAR1-DT, LSM11, ZNF582-DT, SERP2, RNU6-1171P, TNFRSF10A, MICB, MON1B, SPTBN2, TOLLIP-DT, ZNF337-AS1, CARD6, C18ORF21, SBDS, DENND11, TUBG2, TP53I3, NCDN, KHNYN, FLVCR1, ZNF646,
FEM1B, TRIM35, ASAH1-AS1, EFHB, CCN1, PRICKLE3, PGBD2, ZNF641, RHBDF1, UHMK1, MIR132, MIR3188, KLHL36, NCKIPSD, ADPRM, NXNL2, JMJD1C-AS1, TSNAX, ZNF510, LENG8-AS1, MAP3K11, C10orf88, USP38, RNU5D-2P, MYD88,
EPHA2, CCDC121, CNNM1, ZNF268, AGTRAP, TMEM74, ZNF286A, LINC01637, MRPS22, EXOSC5, ZNF493, TSNAX-DISC1, LOC124903002, SYCE1L, GDAP2, SCNN1D, COQ10A, SEC14L2, LZTFL1, MAP1LC3A, INTS2, VPS39, KCND1, SOWAHC, PTPRH,
SLC29A3, FDXACB1, RN7SL111P, C15orf40, BRD2, LACTB2, RC3H2, PIKFYVE, ISL1, METTL25B, CDK11A, GM2A, PPOX, WDR53, ZFAND2A-DT, HUS1, DCTN4, MUC12-AS1, TRIM4, MTCL3, TRAF4, SLC48A1, WDR83, CNOT6L, ZFP37,
MRPS30, TLCD1, CEPT1, PURB, CGRRF1, USF1, PIM3, TEN1-CDK3, RBM26-AS1, ZNF596, SPACA6, PTGR2, ZNF132, PPID, PPWD1, KLHDC2, CDC42SE1, RNU1-27P, ZNF195, ALOX12-AS1, TTC5, RNF139-DT, TP53INP1, KIFC2, ASH1L-AS1,
CEP76, ANKZF1, ZBTB48, ADIPOR1, LGI4, ZFYVE19, RNF187, HSPA1L, C10orf95-AS1, SLC30A1, FGFR1OP2, SYCP2, FSAF1, QPCT, OVCH1-AS1, RNF19B, ERV3-1, LINC00910, CDNF, CLN8, THBS3, BIRC2, DEPDC4, DYRK3-AS1, BLOC1S6,
IRF2BPL, RSPH3, CEND1, KRI1, TWF1, PEX12, BROX, TMEM38A, KHDC4, NORAD, B3GAT3, EMC2, AK6, GIPR, SLC16A5, MED29, GTPBP2, MCAM, TRMT10C, DDX23, PRXL2A, CLPX, FLYWCH1, SPSB3, CYLD,
THAP9-AS1, LARP7, AZI2, CEP68, KRT7, GLCCI1, RO60, ZNF398, MIR4638, HOXA11, PPIL4, SETD1A, ZNF503-AS2, GHITM, RANBP6, ZNF503, DYNLT3, DRC10, TYW5, SELENOO, SHPRH, GBA2, GNAI1, FAM86KP, ZBTB26,
ZNF56P, RBM15-AS1, RRN3P2, WHRN, PLEKHG5, SLC39A6, REEP2, GPATCH11, DNAJC2, DNAAF19, LOC124901151, STIM2, MIR4453HG, ELOA, ZNF433-AS1, INSIG2, COQ10B, ATXN7L3, SCAMP1-AS1, RINL, CCNG1, HDHD3, ZNF263, PNMA1, HDDC2,
ZSCAN9, CCT8, LOC102725254, ULK3, HSPB6, UBAC2-AS1, ANAPC2, KIF9, ZNF774, RAB2B, ZNF215, KMT5C, SRSF5, RECQL5, LINC02535, DDX59-AS1, FXR2, THAP7, ZNF420, ZNF702P, RNF139, ZFP69B, ATP6V1B2, PPM1J, ZKSCAN1,
LOC105371592, MIR181A2HG, PRSS3, TMF1, TNKS2, GZF1, ZNF30, TWF2-DT, CIBAR2, FGD4, LACC1, NDUFV2-AS1, VILL, CCDC157, TMEM140, FGF11, PRANCR, ZNF692, LLPH-DT, NUDT16-DT, TNFAIP3, TPR, BTN2A2, ATG13, DDB2,
HDIP1, CCNH, LINC00960, MBNL1-AS1, ABCD1, AMIGO1, ZC3H8, TM7SF3, C9orf78, RNF208, BCL11A, FOS, ZNF844, AGBL3, GCC1, GGPS1, SLC35A5, IER2, PIGP, ROGDI, ZNF607, GTF2E1, SMG7-AS1, DMTF1-AS1, LINC00662,
CCR10, LINC01732, DUSP16, SNORD13, ZNF669, ZNF225, LOC102723834, LURAP1L, CORO6, MPPE1, CRB1, GDE1, NOA1, OSBPL7, BPNT2, DAPK1, TCP11L2, ACAP1, TSSC2, CFAP119, ARMC5, MRPL20-AS1, FCF1, SWSAP1, ZBTB41,
TYW2, CAPN10-DT, CALCOCO1, BTG2, C9orf72, FAM234B, FILIP1L, ZNF155, CIRBP-AS1, THAP2, TRIM26, SMIM3, KANSL1L, USP21, FAM218A, TNNC1, MIR3671, LRRC2, ZNF667-AS1, POFUT4, THUMPD2, TEDC2-AS1, BBOF1, XPOT, NME3,
PTPRB, RNU4-2, ANKRD9, TMEM9B-AS1, DSP, SDAD1P1, ZNF416, TUFT1, WDR5B-DT, SLC25A28, POLR1C, CCDC126, ZNF425, DGKA, ZNF852, ZBTB10, HARS2, UNC50, HEXIM2, FAM131A, KRR1, LOC101928053, NXF1, PSMD2, THUMPD3-AS1,
STAT5A, SH2D6, TRIM41, DUSP28, TNIP1, RABL2B, RDH10, ZNF837, ZNF468, HSD11B1L, COQ6, ZNF419, WBP2, ZNF10, IRX2, CCDC142, MYL12-AS1, LOC124902439, MMGT1, PLTP, TOGARAM1, ANKRD1, MIB2, ATOSA, NDUFAF7,
APBB3, LINC00886, CPEB2-DT, SLFN5, LIX1L-AS1, GPAT4, IRX5, RRAD, PAQR3, BLOC1S2, MXI1, AKIRIN1, SLC43A2, ZNF738, CNPPD1, MPZ, XPC, PRRT1, MATCAP2, FAM185A, FNBP1L, HCG25, ZNF433, SDHAP4, ELL3,
SHISA4, UBFD1, GPR75, PCDHGC5, LRRC73, RN7SKP11, PPP1R15A, ZNF599, CHMP1B, MIR191, SUSD6, EMC1-AS1, ZNF557, SPOPL, MKNK2, SRSF11, NMB, ZBTB5, ARL14EP, RBM48, C1orf52, MAN2B1, TOMM7, MTHFR, GATAD1,
SH3TC1, C5orf22, RP2, KEAP1, TRIM7-AS2, ADAMTS9-AS2, TRMT13, NAA30, LY96, ANKRD53, PLEKHA3, IL6, RNU5B-1, MAPKAPK5-AS1, BRF2, TMEM127, CAMLG, JKAMP, ZNF747-DT, HSD17B7, AP1AR, ZNF589, FSTL3, MACO1, PTGS2,
DLG2, ZNF497, MIER3, TMEM191A, BBS12, CLBA1, ENTREP3, NDUFAF6, TNFRSF12A, REL, ZNF584, HES7, NPHP3, CFAP263, PSG8-AS1, ZCWPW2, CD2AP, F12, ABTB1, MBD4, LOC101927702, LINC01629, TSNAXIP1, GTF2B, SOX4,
LAGE3, SAMD15, SHLD3, ITGB1-DT, TEP1, ACBD4, ZNF667, ABCE1, ERCC3, CUTALP, TMED8, MAP3K12, TIGD7, ZNF219, LINC00173, ZNFX1, LNCOG, PGF, TDG, NPRL2, RN7SL521P, DNAL4, MISO1, ADAMTS9, ZNF441,
PCGF1, TET2, PHF7, EPOR, MIR1538, SEMA4C, TMEM64, BIRC3, KLC4, TRMT5, ZNF517, LRWD1, NSUN5P1, FYRD1, MRFAP1L1, ACTN1-DT, ZSCAN30, ZSCAN32, IL17B, SECISBP2L, SLC34A3, ZNF561, AMIGO2, NAA35, NGLY1,
SDE2, SPEF2, CTSF, DDIT3, PTCHD4, MIR4512, SLC9B2, RNU5F-1, SLFN12, SUGP1, PTP4A1, ZHX2, PLXNB2, EID2B, ABCA7, DDX55, ABHD10, GSTO2, CASP3, RFX3, ZNF525, ZNF443, TTC14, ZNF689, SAT1,
BAZ1A-AS1, SCAMP3, MAFK, SELENOM, ZBTB34, HOXA9, ZNF674-AS1, POLR2A, DCPH1, RBM26, DVL1, C1orf216, MRPL44, ZNF345, C11orf65, MIEF2, MTG2, LINC02615, ZNF786, WDR26, NPIPB2, PANK1, RNU1-18P, ZNHIT2, MANCR,
PTGIR, PSMG3-AS1, LINC01679, PCBP1-AS1, UFL1, YAE1, LINC02432, GDAP1, COA5, COX19, YPEL2, RNF20, CCN2, TAP1, TRMT6, MINPP1, ING4, BCOR, TP53TG1, ZNF253, CHD2, C6orf52, OSER1, VRK3, ZNF713,
NEXN-AS1, FLRT2-AS1, ZNF490, ZNF610, ZCCHC2, DNAJC27, FBXO45, RUSC1-AS1, FASTKD3, SNHG11, RSBN1, GPNMB, CIAO1, ZNF483, SPACA9, AGPAT1, C6orf47, ABHD15, KCNJ8, PAPOLG, PIK3IP1-DT, ZNF778, CRIP2, ZSWIM8, CCDC40,
CXorf38, TMEM260, KIF27, CCDC174, ZNF181, CNBD2, B3GALNT2, CLN3, RAB33B, TMEM69, NBR2, E2F6, PACRGL, MAP3K13, SRRD, ZBTB6, TBC1D2B, CEP95, GOLPH3L, TAF7L, POLR3C, RMND5A, STAP2, RARA-AS1, PSG4,
SLC67A1, ATP6V0E2, SEC61G-DT, OCEL1, ZNF799, LYPLA2, FHOD1, NEURL4, KIAA0825, RNVU1-22, ERCC6, ZNF106, CDC14A, MMP27, MINCR, CCDC28A, NEURL2, ZNF33B, FAM174C, SCN1B, FNBP4, PRKD2, LYSMD2, ZBTB49, SEC11C,
STX3, SLC25A36, CCND3, GVQW3, VAT1, SPRTN, OGA, DDX28, HDAC4-AS1, RNU5A-8P, TRIB1, TSC22D1, ZBTB43, GRN, E4F1, AGAP2, MIR3181, ZNF3, LRRC8C-DT, CCDC117, FAM167B, LRP5L, FAM162A, CD40, NHLRC3,
KRT8P12, SAP30L-AS1, ZNF821, LCA5L, KDM6B, CHD1-DT, LAPTM4B, GPANK1, PFKM, ANAPC13, AK3, VPS4B, TAF12-DT, SLC25A45, PAIP1, FBXO32, LOC101930071, EFCAB5, YOD1, PPP1R21, ZSCAN20, KCTD15, ZNF550, MAT2B, PER2,
CLK1, TENT5A, PHLDB2, CFL1P1, MARCHF2, SMIM14-DT, RNF44, POLD4, TBK1, CEP126, ENTR1, PIDD1, CTXN1, LINC01372, OGFOD2, DNAAF3, ABHD8, PITPNM1, ACTG1P24, SMIM19, GOLT1B, SYF2, ZNF594, DHRS1, BCL6,
GNL3, MROH6, PPIEL, FNDC4, CBARP, PNPLA2, TMEM202-AS1, RNU5A-1, TRAPPC2, TTC32, ZFP3, LDAF1, TUT7, NOL8, EDA2R, ABCC2, FBXO15, KIF3A, GPR137, CAAP1, CABP4, WDR48, RNU6-450P, CIRSR, PARS2,
PPIL6, THAP9, HES1, WDFY3-AS2, RNVU1-21, HSPA1B, ILKAP, ZNF567-DT, KLHL11, C2CD2L, TINF2, USP11, LNCTAM34A, GID4, ESM1, SLC39A1, IDS, ARID4A, ZNF845, RNU1-2, CNFN, ZBTB37, ENPP4, ORC2, RNU5E-4P,
PREPL, ELF1, BAG5, ZNF785, RNF227, PCF11, ATOSB, HOTAIR, MYOM2, RHEBL1, PPP4R4, PEX1, LYPD1, SNAPC1, GLT1D1, CD55, ZNF322, ALAS1, LINC02762, EIF4EBP3, CREB5, POLG2, HLA-L, XPNPEP3, GCLM,
RNU2-11P, RGPD4, SNORD12C, EFNB1, STX12, RAB21, POLM, M6PR, NR4A1, BBS2, TIGAR, TTC33, ENO2, ABL2, MYLK-AS1, ZNF816-ZNF321P, DRAM2, MCCC2, RANBP3-DT, SERPINB10, ZNF234, FCHSD1, ZNF627, GNG8, CDH24,
BEX1, LOC93622, PDCD4, WDR73, RINT1, MAGOH-DT, ZNF699, CMTM6, GARIN5B, CHPF2, TMEM192, MR1, MCAT, PIP4K2C, HIP1R, HPS5, LYSMD3, DHPS, TRIM61, PCNX3, CATSPERG, GOLGA2, CGB7, RNFT1, DGKQ,
VSIG10L, CRELD1, ALKBH1, EMC10, KLHL28, ZNF530, LAMC2, FAM135A, IRF2BP2, DNAJC18, ZNF35, RPL21P98, RRAGB, MOSPD1, SNHG21, DNAJC9-AS1, TMEM79, ZNF383, RBM33-DT, BFSP1, RAB24, PGRMC2, SGTB, HACL1, ACTR8,
BAZ2B-AS1, LOC101928160, MOAP1, DBNDD1, FAM76B, DIS3, RPL32P3, MYEF2, TRIM52, LOC642361, CFAP206, PHIP, FRMD6-AS2, FBXO44, LRRC34, VPS37B, PRKAR1A, HELZ2, RNF32, ZNF616, TAOK2, MATN1-AS1, RHBDL2, SBDSP1, STX6,
INO80B, BRWD3, LZTS3, DENND4B, FCRLA, ZNF141, KRABD2, GSTT2, EDRF1-DT, YRDC, EIF3J-DT, SLC38A9, NARF, DBP, GSDME, ZNF75D, ENTPD1-AS1, CAHM, FAM227A, TM2D3, CFAP298, OTUD1, CFAP36, KBTBD3, ZSCAN16,
ARPP19, ZNF175, CRYBG3, RAB11FIP2, CCNG2, RLF, CBLL1, KLHL2, ODAD1, LINC02987, WASL, DUSP1, GRINA, KDM3A, USP9X, CCNB1IP1, GABARAPL1, ATP6V0A1, ABITRAM, TRIM6, LRP12, CCDC169, FAM91A1, RUSC2, AMOTL2,
SERPINI1, DDX24, HINT3, CBX7, TAF1C, LOC100422399, NINJ2-AS1, PPP1R14B-AS1, TMEM30A-DT, BTG1, KRT80, OXSM, PROCR, NFE2L1-DT, ERO1B, SAMD13, TMEM186, SARAF, NECAB3, ATG16L1, TIRAP, CASP4, CPEB3, SYT11, NDST2,
C10orf67-AS1, TBPL1, FLAD1, PRDM1, NAT9, TTC9C, SLC23A3, MORN4, DHRS7, TBKBP1, FRS3, ARF4-AS1, TRAPPC11, TNFAIP8L2-SCNM1, CREBRF, POLRMT, RNF113A, SIRT7, HBP1, FRAT2, MZF1-AS1, CRTC2, ZNF586, RCL1, GDPGP1,
MAP3K8, ZNF813, RHBDD2, RNVU1-15, SCAF11, AGBL5, JMJD6, THAP6, FAM227B, NRROS, CTDP1, RASSF7, CRNKL1, SAT2, ZNF222, EFCAB7, TEN1, SNHG19, ZNF232, ERCC5, ZNF737, CFAP298-TCP10L, FAM187A, G3BP2, ZNF226,
SLC9A3-OT1, CCNK, ALKBH2, DENND6B, SBNO1, ATG2A, PHF1, CSRNP1, EFHC1, AHI1-DT, TREX1, BOD1L1, PDCD1LG2, SLC25A25, IMPA1, PAPSS1, ATE1OSP, ENTPD3-AS1, TOPORS, DDX27, LOC105376805, ITGA7, EFL1, NKIRAS1, RAB33B-AS1,
KLHDC9, UNC5B-AS1, RCBTB1, HSF4, ZNF460-AS1, NEK8, SNHG28, DNAH7, INTS6-AS1, ZNF804A, STXBP5-AS1, KIAA1586, LMBRD2, TRIM39, PRR5L, ZBTB1, ZNF843, SEC23A-AS1, TIMP1, CCDC169-SOHLH2, TRAPPC4, RPL23P2, HOXC6, LOC124902477, SMAD7,
SDCBP2, ETNK1, DNALI1, AP5M1, TSPAN6, TTC21A, GRPEL1, LOC101927727, ARRDC1-AS1, RABL2A, ZNF214, TRUB1, BORCS6, HOMEZ, DEPDC7, NSMCE3, NR4A3, ATXN7L2, NFKB2, POLR2H, HYI-AS1, LINC00839, DLX2, BSDC1, HOOK2,
PBXIP1, ZNF284, CENATAC, TCP11L1, MRI1, NDRG4, SETDB1, CNEP1R1, DNAJB2, LEMD3, ZNF587, B3GNT8, PPP2R1B, MIR4754, STX1A, ZNF280C, NBEAL2, HSCB, ZNF213, MAMDC4, ATG4D, MTMR9LP, CDC37L1, SPHK1, JMY,
CWC22, L3MBTL2, ZNF773, TOMM20, AIFM3, RNU2-63P, UMODL1, ZNF615, GNL1, TP53INP2, DDX18, PACC1, TBC1D15, MTM1, FAM117B, BAG6, ZBTB38, ZFHX2, TRIM5, YIPF3, ZNF436-AS1, STAM-DT, SAMD9, ADRB2, IER3-AS1,
MAPRE2, REEP6, KBTBD8, SPESP1, CYP27B1, ABHD13, EIF5, RAB29, LINC01588, CAPN10, PGLS-DT, LINS1, ZNF223, TRAPPC14, PNISR, TAX1BP3, DYRK1B, TMEM259, POGLUT1, SYDE2, TMEM161B-DT, ISYNA1, ESRRA, LTK, RNA5SP146,
ZNF790, COL7A1, RHOF, RPP25, CCT6A2P, CHRNB1, MARS2, FARSA, THYN1, OSER1-DT, IFI30, CPEB4, BUD31, RB1CC1, SAMD8, GPR108, GASK1B, MIR3189, NOP56, SNHG20, RNPC3, DDIT4, ITM2B, COG2, ZNF256
